Experiment: POU2AF1 OE MOUSE GSE12421 CREEDSID GENE 2313 DOWN
Species: Mus musculus (genes given as human orthologs)
Database: ChEA3 benchmark signatures
Content: genes that go down after a single transcription factor is knocked out, knocked down or overexpressed (GEO study)

Genes (244):
ABCD4 ACRBP ACSM2A ACTN2 ADAMDEC1 AHRR AMBP AMPD2 ANAPC2 ANKRD6 ANXA9 APOF ARC ARHGAP4 ARID3A ATOH7 AURKA B3GAT3 B4GALT4 BABAM2 BHLHE40 BOLA2 BROX C1QA C3
CACYBP CALCB CASP12 CATSPERZ CCDC89 CCNL2 CCPG1 CD163 CD276 CDC37 CEBPA CGN CIBAR1 CLEC2D CLTB CNTNAP1 COL4A6 COP1 COPS7B CPNE1 CPOX CPT1A CPT2 CRLF1 CRPPA
CSTF2T CTSW CUL9 CYB5R4 CYSLTR1 DCT DEFB1 DHRS3 DIABLO DLL1 DNPH1 DOCK11 DSN1 DTX1 DYRK1A EFCAB3 EMC9 EME2 ENO1 EPX ERGIC1 ERMAP ESPN FADD FAM50A
FBXL2 FGD2 FGF18 FGFRL1 FHL5 FNBP1 FOXO1 FUS GABPB2 GABRR2 GAS1 GDF15 GNG12 GPANK1 GPS2 GPX2 GRAMD1A GRK1 GSTO1 HADHA HAL HILPDA HOOK2 HOXA9 HSF2BP
ID1 IL13RA2 INO80B ITGA2B ITGBL1 KCNJ1 KCNMB2 KIF1A KLF1 KPRP LAMA1 LCAT LCMT2 LCP2 LDHD LEAP2 LHCGR LLGL1 LMAN1L LRRC14 MAN2B1 MAPK8 MED23 MED30 MFNG
MID1IP1 MLXIPL MPL MRPL36 MT3 MYBPC3 NAF1 NCMAP NEBL NEK3 NKX2-5 NKX3-1 NME3 NPC1 NPPC NR1H4 NRN1 NUBP2 NUDT2 OCA2 OTP PALS1 PAM PEX13 PFN2
PGGHG PGPEP1 PIM1 PIP4P1 PLA2G2C PLCH1 PLIN4 PLOD2 PLPBP PNOC PPID PRAF2 PRAMEF12 PREB PRKCQ PRPH2 PRRX2 PTPRO RAB18 RAD9A RAI1 RAMP3 RANBP9 RBMS1 RCAN3
RCC1 RECQL4 REEP4 RGCC RGS1 RHCG RMDN1 RNU7-1 RPL21 RPL22 RSPH1 RTKN2 S100A6 SAT2 SEC61G SELENOF SELPLG SERTAD1 SLC16A7 SLC34A2 SLC8A1 SMYD2 SNAI2 SP1 STXBP2
STYXL1 SVEP1 SWSAP1 TBC1D9B TBK1 TCAF2 TEF TENT4B TKTL1 TMEM176B TMEM245 TMPO TPGS1 TPTE TRIAP1 TRIM21 TRIM69 TRUB2 TSGA13 TSSK3 TUBB6 TXK UBE2A UBE2D1 UBE2D3
UFM1 UPP1 VIT VRK3 VTA1 WDR45B WDR83 WNT7B YIF1B YTHDF1 ZAP70 ZBTB49 ZBTB7B ZCCHC10 ZCCHC17 ZDHHC13 ZFP69 ZMYND10 ZNRF1
